Organism: Homo sapiens
Source: Enrichr library LINCS L1000 Chem Pert Consensus Sigs
Set type: genes differentially expressed after treatment with a drug or compound
Resource: https://maayanlab.cloud/sigcom-lincs/#/Download

Up-regulated or higher (248):
A2M, ABHD2, ACTA2, ACTC1, ACTG2, ADGRG6, AHSG, ALCAM, AMOTL2, ANXA6, APOA2, APOLD1, ARHGDIB, ARID5B, ASCL1, ASRGL1, ATP5F1D, ATP8B1, AURKA, BARD1, BCLAF1, BEX1, BEX3, BPIFA1, BRD2,
BUB1, CALCA, CASP2, CBFB, CCN1, CCN2, CCNA2, CCND1, CCNF, CD248, CDC20, CDC25A, CDCA8, CDH2, CDK2AP1, CDKN1B, CDKN3, CELF2, CENPF, CHD9, CHL1, CHMP6, CIRBP, COL2A1, COL5A2,
CORO1A, CREB3L1, CYBA, CYP4B1, CYTL1, DCAF16, DCHS1, DDHD2, DDX42, DHRS2, DKK1, DLC1, DLGAP5, DLK1, DPYSL3, DUSP6, EDNRB, EIF5A, EIF5B, ELN, EMP2, EPB41L4B, FAIM, FBLN5, FBXW12,
FERMT2, FGA, FGB, FGG, FGL1, FILIP1L, GINS2, GNAQ, GPC3, HAL, HAUS2, HJURP, HMG20B, HMGCS2, HNRNPD, HNRNPH1, HNRNPL, HOMER1, HOPX, HPGD, HSDL2, IFI6, IFIT1, IFT25, IGF1,
IRS1, ISG15, JPT1, JUN, KCNJ16, KIF20A, KLF10, KLF6, KLF7, KLK11, KPNA2, KPNB1, LAMP5, LGALS3BP, LIMS1, LMNB1, LMNB2, LSM1, LSM6, LSM7, LYZ, MACF1, MARCKS, MATN2, MBNL1,
MGLL, MID1, MPZL2, MSMB, MX1, MX2, MYBL1, MYC, MYH10, MYH11, MYRIP, NAA15, NCALD, NDE1, NDN, NEK2, NFATC3, NKX2-1, NME4, NR2F2, NUP93, NUTF2, OLFM1, OPHN1, OXTR,
PA2G4, PBK, PBX3, PDGFC, PEBP1, PEG3, PFN2, PGLS, PHLDA1, PIMREG, PLEKHJ1, PLK1, PLK2, PLS3, PLXNC1, PPP1R12A, PRR11, PSRC1, PTCH1, PTPRZ1, PTTG1, PURA, RASA1, RBM3, REV3L,
RFTN1, RGS5, RHOB, RHOBTB3, SALL1, SAMD4A, SASH1, SCD5, SEMA5A, SERPINF1, SETBP1, SFPQ, SFTPA2, SHCBP1, SLC25A15, SMAD3, SMARCA1, SMURF2, SNX7, SOBP, SORL1, SPAG16, SPARC, SPINK1, SPN,
SPRED2, SPRY2, STAT1, STK10, SUV39H1, TACC3, TF, TFF3, TFPI2, THBS1, THBS4, THY1, TIMM9, TNS3, TOX3, TPX2, TRAM2, TRIM44, TRIM8, TRIP13, TSC22D2, TSPAN12, TUBB2A, TUBB3, TUBB4B,
TXNDC9, TYRP1, UBE2S, UBR7, UCP2, UGT2B28, UPK1B, USP13, VCL, WDR43, WWTR1, ZBTB10, ZBTB38, ZC3H4, ZIC1, ZNF160, ZNF217, ZNF512B, ZNF586, ZNF587, ZNF611, ZNF721, ZYX

Down-regulated or lower (247):
CYBRD1, FTH1, VSIG4, GFPT1, NAMPT, DNAJC12, ATP6V1C1, VTCN1, GBP2, SCD, TRIB3, RNASE2, PRSS3, CFB, CLCN3, PIK3CA, IDH1, TPD52L1, GLRX, SLC7A11, FCGR2A, CLDND1, VCAM1, SOX9, EVI2A,
PDE2A, GFPT2, CLEC10A, MSMO1, FCGR2B, GRB10, TKT, CDKN1C, UPP1, PHGDH, MAOB, NPC1, PLAT, PSAP, HMOX1, CFD, DSE, SNX13, ALOX5, CRABP2, AKR1C3, SERPINA3, SOD2, S100P, GCLM,
HBP1, KRT81, B4GALT5, MCOLN1, CD9, SERPINB5, GHITM, FTL, BBOX1, HSPA13, NDP, CHST15, G6PD, SLC1A3, S100A8, TSC22D3, FCGR2C, BLVRB, P4HA1, HTATIP2, ETNK1, CD164, HSPA6, SCPEP1, SLC7A7,
SYNM, ZNF395, CLEC5A, TRAM1, TSC22D1, STX3, EMC3, ELANE, LARP6, MMP7, LHFPL2, RIOK3, CPB1, CLC, PGD, GABARAPL1, VGLL4, DNAJB9, SLC1A1, CDCP1, CXCL6, CXCL10, NFIL3, S100A9, LTF,
FUCA1, AKR1A1, ATF3, AKR1B10, NSFL1C, FSD1, HPSE, TPSAB1, NDRG1, GNPDA1, LAMP2, MAFB, IFI30, ME1, CGRRF1, FAM117A, MTMR11, TST, ENO2, RARRES1, RNASE1, FADS3, GULP1, TPST2, ATP6V1E1,
MYB, CSTA, P3H2, INSIG2, FKBP4, COL4A5, MNDA, TMPRSS3, OLFM4, ALDH3A2, BHLHE40, CCNB1IP1, KRT15, MXI1, KDM7A, SAMSN1, PMP22, ANXA3, ARNT2, S100A14, CA12, STOM, SLC3A2, VPS72, PRKAR2B,
SDCBP, IER3, SLCO4A1, DHCR24, MICB, SLC39A14, TNFSF10, GDF15, REG1A, SQSTM1, DEFA4, GRIA2, CYP1B1, MMP12, TNFAIP6, GEM, CREM, PI3, GOLT1B, SLC6A8, CD40, CA2, NCF2, PLA2G15, STC2,
VAMP7, SESN1, LGALS3, CCNG2, MGAM, MS4A3, ASNS, RAB29, PDZK1IP1, DNAJA3, KCNJ2, LAMB3, GABRP, CD14, SELENBP1, RIT1, GRB7, HSPA4L, CCL8, LGALS2, NUPR1, HK2, NEU1, ABHD4, PLBD1,
DDIT4, TPSB2, CTSB, PROCR, FOXC1, TMEM45A, PFKM, BIK, CD55, BPGM, JAG1, IL6, MKKS, CDKN1A, PMAIP1, AZU1, TNFAIP8, KRT17, MYO6, IL10RA, HOMER3, FOSL2, DSG3, ANKRD10, SLC7A8,
ARL4C, SLC16A1, TMEM158, CLU, SLC38A1, VEGFA, NMU, SERPINI1, ADAMTS1, KIF1B, FGFR2, BECN1, TPP1, ADIPOR2, F13A1, TRIM16, EPHX1, CHI3L1, INSIG1, CD163, GPR137B, MGP

Set: BMS-641988
